# Lincrnas Downstream Driver Alk GSE124450 1

Organism: Homo sapiens
Source: Enrichr library RNAseq Automatic GEO Signatures Human
Set type: genes differentially expressed between conditions of a GEO RNA-seq study

Up-regulated or higher (250):
ABAT, ABCA1, ABCA12, ABCC8, ABHD4, AC069513.1, ADAMTS2, ADAMTSL1, ADCY1, ADGRD1, ADM, ALDH1A3, AMER3, APBA1, APCDD1, AQP3, ARFGEF3, ARHGAP22, ARHGEF3, ASIC4, ATOH8, ATOSA, ATP2B2, B3GNT7, BAHCC1,
BAIAP2, BCAS3, BCL11B, BMF, BRWD3, CA5B, CACNA2D2, CALCOCO1, CAMK2A, CARD11, CARF, CARTPT, CD200, CD38, CDH18, CDH22, CDKN1C, CERS4, CFAP65, CH507-9B2.4, CHST15, CITED2, CLIP3, CNTN1, CNTNAP4,
COL3A1, COQ8A, CRB2, CREBRF, CSDC2, CTNND2, CTSF, CYP1B1, DACT1, DBP, DECR1, DEPTOR, DIRC3, DLC1, DLL1, DNAJB8, DNM3, DOC2B, DQX1, DSCAM, DYRK1B, EMILIN3, EML5, ENPP2, EPAS1,
EPB41L1, ERICH3, FAIM2, FAT4, FAXDC2, FBXO25, FBXO32, FNDC5, FOSL2, FOXN3, FRMD4B, GABRP, GATA6, GCHFR, GFRA1, GFRA3, GLIS1, GNG7, GPR37L1, GRIA2, GRIK3, GRM4, GSTT1, GTF2IRD2B, H2AC25,
H2AC6, H2BC21, H2BC6, HBP1, HEBP2, HGF, ICA1, IGFBP3, IGFBP5, IGFN1, IGSF21, IL11RA, IQSEC3, IRAG1, IRAK2, KANK4, KCNK9, KCNMA1, KCNN3, KLF9, KLHDC8A, KLHL24, KLK4, KRT15, KRT19,
LBX2, LCP1, LFNG, LGR6, LIX1, LRATD1, LRRC32, LRRN3, MAMDC2, MAP7, MAPK10, MET, MFAP4, MINDY1, MUC4, MVP, MXD4, MYLK3, MYT1, N4BP2L1, N4BP3, NAP1L3, NATD1, NDRG1, NDST3,
NELL1, NEU4, NRP2, NYNRIN, OPTN, ORAI3, OTOG, PACSIN1, PAIP2B, PAX7, PCDH1, PCDH20, PDE2A, PDK2, PDZRN3, PGAM2, PIK3IP1, PIPOX, PLEKHG5, PNRC1, PODN, PPM1J, PPP1R3B, PRELP, PROX1,
PRSS29P, PTH1R, PTPRD, PYROXD2, RAB37, RASA4, RASA4B, RASD2, RBFOX1, RBKS, REM2, RERG, RIPOR3, RP11-415I12.2, RP11-546B8.6, RPL23AP53, RXRG, SAMD11, SDC2, SEL1L3, SEMA3D, SEMA5A, SH3BP5, SHISAL1, SLC12A3,
SLC18A2, SLC1A7, SLC2A1, SLC35D2, SLC44A3-AS1, SLC6A5, SLC8A1, SLC8A3, SMIM45, SMOC1, SORCS2, SPARC, STMN2, SYNPO, SYT1, SYTL3, TAFA3, TBX2, TBX20, TCP11L2, TDRP, TEF, TESK2, TFDP2, THBS1,
TLE2, TLE6, TLN2, TMEM105, TNNI1, TNNT2, TNR, TNXB, TP53INP1, TRAM1L1, TSPOAP1, TXNIP, UNC5A, USH1C, VIPR2, VSTM2A, WFIKKN2, WNT10A, WNT4, YPEL2, YPEL3, ZHX2, ZNF425, ZNF469, ZNF844

Down-regulated or lower (250):
ABTB3, ACAT2, ADAM12, ADAMTS1, ALCAM, AMOTL1, ARG2, ARHGAP26, ARHGEF28, ASF1B, ASIC1, ASS1, ATAD2, ATF3, AURKB, AUTS2, B3GNT5, BACH2, BATF3, BLM, BRCA1, BRCA2, BRSK2, CA10, CAMK4,
CCDC33, CCDC88C, CDC25A, CDC45, CDC6, CDCA4, CDCA5, CDCA7, CDH11, CDK2, CDT1, CENPM, CENPO, CHAF1A, CHAF1B, CHST11, CLSPN, CPED1, CRABP2, CREB5, CRH, CSRP2, CTPS1, CYB5R2, CYGB,
DCX, DHCR24, DHCR7, DHFR, DIAPH3, DIO3, DKK1, DNMT1, DPYSL3, DPYSL5, DTL, DTNA, DUSP16, DUSP4, DUSP5, DUSP6, DUSP8, DYNC2I2, E2F1, E2F2, E2F3, E2F7, E2F8, EFNB2, ENC1,
ENO1, ESCO2, ETV1, ETV4, ETV5, EXO1, FAM111B, FAM78B, FANCD2, FANCI, FARP1, FDFT1, FEN1, FJX1, FNDC3B, FRMD3, GCH1, GDNF, GINS2, GINS4, GPR3, GPRIN3, GRIP1, HAPLN1, HASPIN,
HK2, HMGCS1, HS3ST2, HS6ST2, IGDCC3, IMPDH1, INSIG1, IRS2, ISL1, ISLR, ISLR2, ITGA1, JUND, KCNK10, KCNQ3, KIF18B, KIF24, KIFC1, LAMP5, LBH, LDHA, LGR5, LONRF2, LRATD2, LRP8,
MAFF, MAN1A1, MAP3K1, MAST4, MASTL, MBNL3, MCM10, MCM2, MCM3, MCM5, MCM6, MELK, MFSD2A, MID1, MTHFD1L, MYBL2, MYCN, NAV2, NCAPH, NECTIN3, NES, NME1, NR2F1, NR4A1, ORC1,
OTULINL, PCNA, PCSK1, PDE7B, PDK1, PDLIM3, PHGDH, PHLDA1, PI15, PIK3R1, PIRT, PKMYT1, PLD5, PLK3, POLA2, POLQ, PPEF1, PPFIBP2, PPP1R13B, PPRC1, PRCD, PRICKLE1, PRKCA, PRLHR, PROKR2,
PRRT4, PRSS12, PSAT1, PTPRE, PTPRK, PTPRM, RAD51, RAD54L, RFTN1, RGS16, RND3, RORA, RPH3A, RRM2, RTL1, SACK1D, SAMD4A, SCD, SEPTIN6, SETD7, SH3RF1, SHC3, SHROOM3, SIPA1L1, SLC1A5,
SLC7A1, SPATS2L, SPC24, SPOCK1, SPRED1, SPRED2, SPRED3, SPRY2, SPRY4, SQLE, STARD4, STMN4, STRA6, STXBP5, SV2C, SYT2, SYT9, TCF19, TFPI2, TGFB3, THSD4, TICRR, TK1, TLE4, TMOD1,
TNFRSF19, TNS3, TOX, TRHDE, TRIB2, TUBA1A, TUBA1B, TUBB, TUBB2B, TUBB4B, TUBB6, TUBG1, TYMS, UHRF1, VGF, VIP, WDR62, WDR76, WEE1, XRCC2, ZNF331, ZNF367, ZNF536, ZNF608, ZWINT

Study: GSE124450
